BRD-K17743125_belinostat_HT29_24_h_3.33_um
Homo sapiens, Harmonizome dataset LINCS L1000 CMAP Signatures of Differentially Expressed Genes for Small Molecules

Set type: small molecule perturbation
Association: gene-small molecule associations by differential expression of gene following small molecule perturbation
Measurement: gene expression by L1000 assay

Increased expression (84):
- SQSTM1 (sequestosome 1)
- ADD3 (adducin 3)
- IDS (iduronate 2-sulfatase)
- CCNG2 (cyclin G2)
- TSPAN4 (tetraspanin 4)
- 1060P11.3
- TNFSF10 (TNF superfamily member 10)
- ARHGAP29 (Rho GTPase activating protein 29)
- SDC2 (syndecan 2)
- TPP1 (tripeptidyl peptidase 1)
- MAN1A1 (mannosidase alpha class 1A member 1)
- CRISP3 (cysteine rich secretory protein 3)
- SNX2 (sorting nexin 2)
- DMXL2 (Dmx like 2)
- MEGF9 (multiple EGF like domains 9)
- DBN1 (drebrin 1)
- TUBA1A (tubulin alpha 1a)
- REG1A (regenerating family member 1 alpha)
- RTN3 (reticulon 3)
- TNS3 (tensin 3)
- WDTC1 (WD and tetratricopeptide repeats 1)
- MAN2B1 (mannosidase alpha class 2B member 1)
- ZNF91 (zinc finger protein 91)
- NAV2 (neuron navigator 2)
- IFT57 (intraflagellar transport 57)
- CITED2 (Cbp/p300 interacting transactivator with ED-rich tail 2)
- NEAT1 (nuclear paraspeckle assembly transcript 1)
- HOOK2 (hook microtubule tethering protein 2)
- FCGBP (Fc gamma binding protein)
- NPC2 (NPC intracellular cholesterol transporter 2)
- ANOS1 (anosmin 1)
- CD14 (CD14 molecule)
- AMDHD2 (amidohydrolase domain containing 2)
- LTA4H (leukotriene A4 hydrolase)
- FOXO4 (forkhead box O4)
- FKBP1B (FKBP prolyl isomerase 1B)
- MID1 (midline 1)
- WDR7 (WD repeat domain 7)
- POLR2L (RNA polymerase II, I and III subunit L)
- POLR2E (RNA polymerase II, I and III subunit E)
- HSPB1 (heat shock protein family B (small) member 1)
- SNAP25 (synaptosome associated protein 25)
- MT2A (metallothionein 2A)
- WWOX (WW domain containing oxidoreductase)
- C14orf132 (chromosome 14 open reading frame 132)
- DAPK1 (death associated protein kinase 1)
- MFAP5 (microfibril associated protein 5)
- FAM117A (family with sequence similarity 117 member A)
- TUBB2B (tubulin beta 2B class IIb)
- GLRX (glutaredoxin)
- CARMIL1 (capping protein regulator and myosin 1 linker 1)
- SULT1A1 (sulfotransferase family 1A member 1)
- ALDOC (aldolase, fructose-bisphosphate C)
- HSD17B11 (hydroxysteroid 17-beta dehydrogenase 11)
- AKR1A1 (aldo-keto reductase family 1 member A1)
- H1-0 (H1.0 linker histone)
- MSX1 (msh homeobox 1)
- MT1X (metallothionein 1X)
- ADAMTS5 (ADAM metallopeptidase with thrombospondin type 1 motif 5)
- METRN (meteorin, glial cell differentiation regulator)
- GPNMB (glycoprotein nmb)
- CD24 (CD24 molecule)
- IDH1 (isocitrate dehydrogenase (NADP(+)) 1)
- CAPG (capping actin protein, gelsolin like)
- SNN (stannin)
- TUBB2A (tubulin beta 2A class IIa)
- TRIM2 (tripartite motif containing 2)
- FUCA1 (alpha-L-fucosidase 1)
- PRSS23 (serine protease 23)
- CYFIP2 (cytoplasmic FMR1 interacting protein 2)
- PLA2G15 (phospholipase A2 group XV)
- VAT1 (vesicle amine transport 1)
- ENPP2 (ectonucleotide pyrophosphatase/phosphodiesterase 2)
- THY1 (Thy-1 cell surface antigen)
- GNAI1 (G protein subunit alpha i1)
- MME (membrane metalloendopeptidase)
- SEPHS2 (selenophosphate synthetase 2)
- BAD (BCL2 associated agonist of cell death)
- GRN (granulin precursor)
- CDKN1C (cyclin dependent kinase inhibitor 1C)
- GNAI2 (G protein subunit alpha i2)
- TAX1BP1 (Tax1 binding protein 1)
- GABBR1 (gamma-aminobutyric acid type B receptor subunit 1)
- ENO2 (enolase 2)

Decreased expression (78):
- MCCC2 (methylcrotonyl-CoA carboxylase subunit 2)
- AQP3 (aquaporin 3 (Gill blood group))
- IPO13 (importin 13)
- IRAK1 (interleukin 1 receptor associated kinase 1)
- PCBD1 (pterin-4 alpha-carbinolamine dehydratase 1)
- STEAP3 (STEAP3 metalloreductase)
- GUSBP11 (GUSB pseudogene 11)
- JADE2 (jade family PHD finger 2)
- FHL2 (four and a half LIM domains 2)
- RPIA (ribose 5-phosphate isomerase A)
- HNRNPAB (heterogeneous nuclear ribonucleoprotein A/B)
- KLK11 (kallikrein related peptidase 11)
- IGF1 (insulin like growth factor 1)
- MAP3K5 (mitogen-activated protein kinase kinase kinase 5)
- FZD10 (frizzled class receptor 10)
- NME1 (NME/NM23 nucleoside diphosphate kinase 1)
- SLC27A2 (solute carrier family 27 member 2)
- AIMP2 (aminoacyl tRNA synthetase complex interacting multifunctional protein 2)
- UBE2C (ubiquitin conjugating enzyme E2 C)
- IGL (immunoglobulin lambda locus)
- TFB2M (transcription factor B2, mitochondrial)
- HBB (hemoglobin subunit beta)
- TM4SF1 (transmembrane 4 L six family member 1)
- C7 (complement C7)
- KRT13 (keratin 13)
- MTHFD2 (methylenetetrahydrofolate dehydrogenase (NADP+ dependent) 2, methenyltetrahydrofolate cyclohydrolase)
- P4HTM (prolyl 4-hydroxylase, transmembrane)
- ITGB5 (integrin subunit beta 5)
- TP53 (tumor protein p53)
- NCAPD3 (non-SMC condensin II complex subunit D3)
- CCL5 (C-C motif chemokine ligand 5)
- STEAP1 (STEAP family member 1)
- MAP4K4 (mitogen-activated protein kinase kinase kinase kinase 4)
- RRM2 (ribonucleotide reductase regulatory subunit M2)
- MANSC1 (MANSC domain containing 1)
- MSMB (microseminoprotein beta)
- XBP1 (X-box binding protein 1)
- AREG (amphiregulin)
- PCLAF (PCNA clamp associated factor)
- CYTIP (cytohesin 1 interacting protein)
- PDLIM1 (PDZ and LIM domain 1)
- MSLN (mesothelin)
- FABP5 (fatty acid binding protein 5)
- ABCE1 (ATP binding cassette subfamily E member 1)
- TSPAN8 (tetraspanin 8)
- MAPK13 (mitogen-activated protein kinase 13)
- TRIP13 (thyroid hormone receptor interactor 13)
- CD58 (CD58 molecule)
- KLK6 (kallikrein related peptidase 6)
- PCSK6 (proprotein convertase subtilisin/kexin type 6)
- GPRC5A (G protein-coupled receptor class C group 5 member A)
- CXCL8 (C-X-C motif chemokine ligand 8)
- CD38 (CD38 molecule)
- IGLL3P (immunoglobulin lambda like polypeptide 3, pseudogene)
- SORBS2 (sorbin and SH3 domain containing 2)
- KLK10 (kallikrein related peptidase 10)
- LYPLA1 (lysophospholipase 1)
- FGG (fibrinogen gamma chain)
- SLC35F2 (solute carrier family 35 member F2)
- JCHAIN (joining chain of multimeric IgA and IgM)
- HSPA8 (heat shock protein family A (Hsp70) member 8)
- XIST (X inactive specific transcript)
- JPT2 (Jupiter microtubule associated homolog 2)
- FERMT1 (FERM domain containing kindlin 1)
- SLC7A5 (solute carrier family 7 member 5)
- INPP1 (inositol polyphosphate-1-phosphatase)
- CD69 (CD69 molecule)
- HSPD1 (heat shock protein family D (Hsp60) member 1)
- DCTD (dCMP deaminase)
- IGHM (immunoglobulin heavy constant mu)
- SQLE (squalene epoxidase)
- BCAT1 (branched chain amino acid transaminase 1)
- CKS2 (CDC28 protein kinase regulatory subunit 2)
- CD48 (CD48 molecule)
- C1QBP (complement C1q binding protein)
- SORL1 (sortilin related receptor 1)
- ACAT1 (acetyl-CoA acetyltransferase 1)
- SRGN (serglycin)
